# LJP007 A375 24H-bosutinib-10

Organism: Homo sapiens
Source: Enrichr library LINCS L1000 Chem Pert
Set type: genes differentially expressed after treatment with a drug or compound
Resource: https://clue.io/

Up-regulated or higher (112):
GSTA4 RHOV FDPS ACACA PTP4A1 RNF128 DEPTOR JUND TMT1A ALDOC IDH1 NFKBIA PGGHG MXRA5 TRIM22 SULT1A1 HMGCS1 MVP ZSCAN18 PIR MAGEA3 OPHN1 EBP BTG2 MAGEA12
SCD5 SC5D TPD52L1 EZR ATF3 SESN1 BZW2 KRT19 COBL CLEC11A FDFT1 PLSCR3 EYA2 F13A1 MDM2 CDC50B FDXR CDKN1A ORAI3 MSMO1 EGR1 MID1 GDF15 HSPA2 GADD45A
NR4A2 CPE PHLDA3 RETREG1 RHOB RND3 SLC35E3 IDI1 NSDHL HLA-E CD55 DCN TIMM22 HMOX1 SFN TCTA CCN1 FAS ACTA2 NEAT1 TNFRSF10B RPS27L SQSTM1 ACBD3 BEX4
SDC4 PDGFA INSIG1 TRIAP1 CHI3L1 RIOK3 DHCR24 DNAJB2 SCNN1A FTH1 ERG28 CYP51A1 TM7SF2 TP53I3 DUSP14 SLC2A3 VAT1 ZMAT3 IER5 PTN SCD TIGAR CCND2 LDLR TCEAL4
ZFAND5 SQLE JAG1 HMGCR DTNA FHL2 MIR22HG COL21A1 RAP2B RGS1 DHCR7 DDB2

Down-regulated or lower (120):
- CXCL12 (C-X-C motif chemokine ligand 12)
- AUTS2 (activator of transcription and developmental regulator AUTS2)
- CEMIP2 (cell migration inducing hyaluronidase 2)
- PLK1 (polo like kinase 1)
- TACC1 (transforming acidic coiled-coil containing protein 1)
- UBE2C (ubiquitin conjugating enzyme E2 C)
- MCM2 (minichromosome maintenance complex component 2)
- ATAD2 (ATPase family AAA domain containing 2)
- NFIB (nuclear factor I B)
- BRCA1 (BRCA1 DNA repair associated)
- PRC1 (protein regulator of cytokinesis 1)
- MELK (maternal embryonic leucine zipper kinase)
- HMMR (hyaluronan mediated motility receptor)
- NUSAP1 (nucleolar and spindle associated protein 1)
- MCM3 (minichromosome maintenance complex component 3)
- NCAPH (non-SMC condensin I complex subunit H)
- HPGD (15-hydroxyprostaglandin dehydrogenase)
- TUBG1 (tubulin gamma 1)
- DCK (deoxycytidine kinase)
- CHEK1 (checkpoint kinase 1)
- MAD2L1 (mitotic arrest deficient 2 like 1)
- CENPF (centromere protein F)
- LMNB2 (lamin B2)
- DNAJC9 (DnaJ heat shock protein family (Hsp40) member C9)
- KRT7 (keratin 7)
- HMGB2 (high mobility group box 2)
- ASF1B (anti-silencing function 1B histone chaperone)
- ASPM (assembly factor for spindle microtubules)
- VGLL4 (vestigial like family member 4)
- YKT6 (YKT6 vesicular SNARE protein)
- COL1A2 (collagen type I alpha 2 chain)
- TPX2 (TPX2 microtubule nucleation factor)
- CIT (citron rho-interacting serine/threonine kinase)
- GNA11 (G protein subunit alpha 11)
- TOP2A (DNA topoisomerase II alpha)
- STMN1 (stathmin 1)
- TGFBR2 (transforming growth factor beta receptor 2)
- HELLS (helicase, lymphoid specific)
- RACGAP1 (Rac GTPase activating protein 1)
- CCNB2 (cyclin B2)
- DKK1 (dickkopf Wnt signaling pathway inhibitor 1)
- CCNA2 (cyclin A2)
- MSH2 (mutS homolog 2)
- CSE1L (chromosome segregation 1 like)
- DEK (DEK proto-oncogene)
- CCNE2 (cyclin E2)
- NUP85 (nucleoporin 85)
- MYBL2 (MYB proto-oncogene like 2)
- IGHM (immunoglobulin heavy constant mu)
- EZH2 (enhancer of zeste 2 polycomb repressive complex 2 subunit)
- MRPS2 (mitochondrial ribosomal protein S2)
- SCAMP4 (secretory carrier membrane protein 4)
- MYBPC1 (myosin binding protein C1)
- CDC7 (cell division cycle 7)
- POLD1 (DNA polymerase delta 1, catalytic subunit)
- PBK (PDZ binding kinase)
- H2BC8 (H2B clustered histone 8)
- RAD51AP1 (RAD51 associated protein 1)
- KIF15 (kinesin family member 15)
- CDK1 (cyclin dependent kinase 1)
- SLC16A3 (solute carrier family 16 member 3)
- CDKN3 (cyclin dependent kinase inhibitor 3)
- ECT2 (epithelial cell transforming 2)
- NR1H2 (nuclear receptor subfamily 1 group H member 2)
- RAD54B (RAD54 homolog B)
- SOX11 (SRY-box transcription factor 11)
- SMC2 (structural maintenance of chromosomes 2)
- FEN1 (flap structure-specific endonuclease 1)
- CENPA (centromere protein A)
- PCLAF (PCNA clamp associated factor)
- KIF11 (kinesin family member 11)
- CDC25A (cell division cycle 25A)
- TMPO (thymopoietin)
- NCAPG2 (non-SMC condensin II complex subunit G2)
- NDC80 (NDC80 kinetochore complex component)
- COL4A2 (collagen type IV alpha 2 chain)
- MCM4 (minichromosome maintenance complex component 4)
- SNRPB (small nuclear ribonucleoprotein polypeptides B and B1)
- COL6A2 (collagen type VI alpha 2 chain)
- TUBB (tubulin beta class I)
- TTK (TTK protein kinase)
- RAPGEF5 (Rap guanine nucleotide exchange factor 5)
- CCNF (cyclin F)
- KIF18B (kinesin family member 18B)
- PRG2 (proteoglycan 2, pro eosinophil major basic protein)
- MCM10 (minichromosome maintenance 10 replication initiation factor)
- NETO2 (neuropilin and tolloid like 2)
- HPRT1 (hypoxanthine phosphoribosyltransferase 1)
- DTL (denticleless E3 ubiquitin protein ligase adapter)
- HJURP (Holliday junction recognition protein)
- CENPN (centromere protein N)
- CEP55 (centrosomal protein 55)
- PLEKHJ1 (pleckstrin homology domain containing J1)
- NEIL3 (nei like DNA glycosylase 3)
- FSTL1 (follistatin like 1)
- KIF20A (kinesin family member 20A)
- PPP3CA (protein phosphatase 3 catalytic subunit alpha)
- BUB1 (BUB1 mitotic checkpoint serine/threonine kinase)
- NCAPG (non-SMC condensin I complex subunit G)
- PRR15L (proline rich 15 like)
- ZWINT (ZW10 interacting kinetochore protein)
- DLGAP5 (DLG associated protein 5)
- ADGRG6 (adhesion G protein-coupled receptor G6)
- GGH (gamma-glutamyl hydrolase)
- TM4SF1 (transmembrane 4 L six family member 1)
- SHCBP1 (SHC binding and spindle associated 1)
- USP1 (ubiquitin specific peptidase 1)
- ADGRF5 (adhesion G protein-coupled receptor F5)
- PDE2A (phosphodiesterase 2A)
- SMC4 (structural maintenance of chromosomes 4)
- AURKB (aurora kinase B)
- BIRC5 (baculoviral IAP repeat containing 5)
- CENPU (centromere protein U)
- RPS6KA1 (ribosomal protein S6 kinase A1)
- FHL1 (four and a half LIM domains 1)
- POLE2 (DNA polymerase epsilon 2, accessory subunit)
- RRM2 (ribonucleotide reductase regulatory subunit M2)
- TBL1XR1 (TBL1X/Y related 1)
- SPC25 (SPC25 component of NDC80 kinetochore complex)
- IMPA2 (inositol monophosphatase 2)
